Organism: Homo sapiens
Source: Harmonizome dataset Tahoe Therapeutics Tahoe 100M Perturbation Atlas
Set type: drug perturbation
Association: gene-drug perturbation associations by differential expression of gene following drug perturbation
Measurement: gene expression by RNA-seq

Increased expression (100):
FTH1, GAPDH, MT2A, GRAMD1B, CEMIP, MCL1, HSP90AA1, CES1, SRRM2, SMAD3, THSD4, PRRC2C, ACTG1, LAMA4, NTSR1, TBC1D22A, CALM1, KCNMA1, CXCL8, SHANK2, PABPC1, SEC61G, RPS3, PKM, MYH9,
FAM13A, PITPNC1, ANKRD11, EEF2, AREG, SLC25A37, MAGEA4, PLEC, ITGA2, SDC1, MAP4K4, NFKB1, TOP1, CSNK1A1, LOC102724023, YWHAZ, HSPA8, B2M, PTK2, MGST1, SAMD4A, SF3A1, NAMPT, FTL, ITGB1,
NFKBIA, DDX17, DOCK4, MACF1, ASPH, RPL19, TMSB10, CUL4A, HIVEP2, BCAR3, SON, ENO1, YBX3, KTN1, RNF213, EXT1, HLA-B, SLTM, TMEM45B, NPAS2, SDC4, RUNX1, SLC7A11, RPL37A, ANKRD12,
DOCK5, RPL35A, RBM25, RPL11, FLNB, S100A10, SFPQ, FOSB, MAP3K20, POTEF, TNIP1, MACROH2A1, APLP2, DNAJC5, MSN, ITPR2, FOSL1, S100A11, CDCP1, SMYD3, SRSF11, TPM3, YWHAB, STC1, PRDX1

Decreased expression (100):
- ERO1A (endoplasmic reticulum oxidoreductase 1 alpha)
- PTPRM (protein tyrosine phosphatase receptor type M)
- ERRFI1 (ERBB receptor feedback inhibitor 1)
- HSPA5 (heat shock protein family A (Hsp70) member 5)
- EFNA5 (ephrin A5)
- PTGS2 (prostaglandin-endoperoxide synthase 2)
- GPRC5A (G protein-coupled receptor class C group 5 member A)
- BIRC3 (baculoviral IAP repeat containing 3)
- LRP1B (LDL receptor related protein 1B)
- PATJ (PATJ crumbs cell polarity complex component)
- SCD (stearoyl-CoA desaturase)
- SOD2 (superoxide dismutase 2)
- SEC31A (SEC31 homolog A, COPII component)
- BZW1 (basic leucine zipper and W2 domains 1)
- LMO7 (LIM domain 7)
- ATP1B1 (ATPase Na+/K+ transporting subunit beta 1)
- CD55 (CD55 molecule (Cromer blood group))
- TMTC2 (transmembrane O-mannosyltransferase targeting cadherins 2)
- VCL (vinculin)
- NCOA7 (nuclear receptor coactivator 7)
- PARP14 (poly(ADP-ribose) polymerase family member 14)
- INTS6 (integrator complex subunit 6)
- CEACAM5 (CEA cell adhesion molecule 5)
- CAV1 (caveolin 1)
- NRIP1 (nuclear receptor interacting protein 1)
- RAB1A (RAB1A, member RAS oncogene family)
- CUX1 (cut like homeobox 1)
- MGAT4C (MGAT4 family member C)
- RPS24 (ribosomal protein S24)
- FNDC3B (fibronectin type III domain containing 3B)
- AHNAK (AHNAK nucleoprotein)
- NABP1 (nucleic acid binding protein 1)
- LIMCH1 (LIM and calponin homology domains 1)
- ELF2 (E74 like ETS transcription factor 2)
- ARIH1 (ariadne RBR E3 ubiquitin protein ligase 1)
- FBXO11 (F-box protein 11)
- ARHGAP32 (Rho GTPase activating protein 32)
- CANX (calnexin)
- MYO1E (myosin IE)
- CCND1 (cyclin D1)
- RPL34 (ribosomal protein L34)
- PTPRJ (protein tyrosine phosphatase receptor type J)
- USP53 (ubiquitin specific peptidase 53)
- ANKRD10 (ankyrin repeat domain 10)
- HDLBP (high density lipoprotein binding protein)
- IGFBP5 (insulin like growth factor binding protein 5)
- KRT7 (keratin 7)
- ACSL3 (acyl-CoA synthetase long chain family member 3)
- STAT1 (signal transducer and activator of transcription 1)
- TAS2R14 (taste 2 receptor member 14)
- ST14 (ST14 transmembrane serine protease matriptase)
- CAMK2D (calcium/calmodulin dependent protein kinase II delta)
- LARP1B (La ribonucleoprotein 1B)
- MYO6 (myosin VI)
- BLZF1 (basic leucine zipper nuclear factor 1)
- SQSTM1 (sequestosome 1)
- RAB27B (RAB27B, member RAS oncogene family)
- GNB1 (G protein subunit beta 1)
- AKR1C1 (aldo-keto reductase family 1 member C1)
- ZSWIM6 (zinc finger SWIM-type containing 6)
- GM2A (ganglioside GM2 activator)
- CP (ceruloplasmin)
- AGR2 (anterior gradient 2, protein disulphide isomerase family member)
- MCTP1 (multiple C2 and transmembrane domain containing 1)
- ZMYND8 (zinc finger MYND-type containing 8)
- SLC12A2 (solute carrier family 12 member 2)
- S100A6 (S100 calcium binding protein A6)
- BRWD3 (bromodomain and WD repeat domain containing 3)
- PDE4D (phosphodiesterase 4D)
- SPAG9 (sperm associated antigen 9)
- KDM3B (lysine demethylase 3B)
- KLF5 (KLF transcription factor 5)
- ALCAM (activated leukocyte cell adhesion molecule)
- MYO5B (myosin VB)
- ARHGEF38 (Rho guanine nucleotide exchange factor 38)
- TRAF3 (TNF receptor associated factor 3)
- ARF1 (ARF GTPase 1)
- SBF2 (SET binding factor 2)
- SMIM14 (small integral membrane protein 14)
- TPD52 (tumor protein D52)
- BIRC6 (baculoviral IAP repeat containing 6)
- KRT19 (keratin 19)
- GULP1 (GULP PTB domain containing engulfment adaptor 1)
- NF1 (neurofibromin 1)
- MON2 (MON2 regulator of endosome-to-Golgi trafficking)
- UBE2E2 (ubiquitin conjugating enzyme E2 E2)
- SUCO (SUN domain containing ossification factor)
- RIGI (RNA sensor RIG-I)
- DSG2 (desmoglein 2)
- NCOA3 (nuclear receptor coactivator 3)
- SKIL (SKI like proto-oncogene)
- MCU (mitochondrial calcium uniporter)
- CEP350 (centrosomal protein 350)
- CHML (CHM like Rab escort protein)
- H1-0 (H1.0 linker histone)
- PLSCR1 (phospholipid scramblase 1)
- RIOK3 (RIO kinase 3)
- UGDH (UDP-glucose 6-dehydrogenase)
- CAPZA2 (capping actin protein of muscle Z-line subunit alpha 2)
- DDX60 (DExD/H-box helicase 60)

Gene set: IQ 1_NCI-H1573
IQ 1 perturbation in NCI-H1573 cell line (Tahoe Therapeutics)
